Gene list: Triiodothyronine-[13C6] hydrochloride (T3 thyronine) 53442265 human GSE29159 sample 3043
Species: Homo sapiens
Database: Enrichr library Drug Perturbations from GEO
Study: GSE29159
Set type: genes differentially expressed after treatment with a drug or compound
Resource: http://www.ncbi.nlm.nih.gov/geo/

Up-regulated or higher (320):
A1CF, ABCC1, ABCC6, ABCC6P1, ABHD2, ACP1, ACSL1, ACSL3, ACSL4, ACSL5, ACSM2A, ACSS2, ACSS3, ACTA1, ACTB, ACTN1, ACTR3, ADM, ADRA2C, AHSG, AJUBA, AK3, AKR1C3, ALAS1, AMACR,
APOA2, APOA5, APOB, APOC1, APOE, ARHGEF12, ARL2BP, ARL4D, ARPC1B, ARSB, ATP1A1, ATP1B1, ATP5F1A, ATP5MK, ATP6V0D1, B2M, B3GNT2, BCL2L1, BCLAF1, BHLHE40, BNIP3, BOLA3, BZW1, C1orf115, C3,
CA5A, CABLES1, CABLES2, CAMK2N1, CASTOR2, CD59, CDC34, CDC42EP1, CDC6, CEBPA, CEBPB, CERS4, CES1, CHD4, CKS1B, CMIP, COQ10A, COX6A1, CPD, CPPED1, CPT1A, CRIM1, CS, CSNK1D, CYB5A,
CYP1A1, CYP24A1, DHCR7, DLG1, DNAJA1, DNAJB1, DNAJB11, DOT1L, DPP4, DUSP16, EEF2, EHBP1, EIF3A, EIF5AL1, ELOC, ELOVL5, ENAH, EPAS1, ERH, ERMP1, ERRFI1, FASN, FBXO7, FBXW2, FGA,
FGB, FGFR3, FGG, FLNB, FN1, FNDC3B, FYN, GADD45A, GBE1, GCNT3, GDF15, GK, GK3, GLRX5, GPAM, GPCPD1, GRB7, GSN, GSR, GSTA1, H3-5, HADHA, HAMP, HECTD1, HEG1,
HERPUD1, HEXIM1, HGD, HIF1A, HIVEP2, HLF, HNRNPK, HP, HSD11B2, HSP90AA1, HSP90AB1, HSPA8, HYAL1, ICOSLG, ID1, ID2, IDI1, IL13RA1, IL32, IL4R, JUND, KPNA2, KTN1, LAMC1, LAPTM4A,
LDLR, LEO1, LGALS8, M6PR, MALAT1, MAPK6, MFN2, MIDN, MLXIPL, MMD, MPC1, MPV17L, MRPL46, MSL1, MSMO1, MYDGF, NAA50, NACA, NBPF11, NCOA4, NFKBIA, NOMO2, NPC1, NPIPB5, NR2F6,
NRIP1, NSDHL, OAT, ORM1, ORM2, ORMDL3, OXA1L, PARL, PCBP2, PCK1, PDLIM1, PEBP1, PGAM4, PGC, PIP5K1A, PLCXD1, PLRG1, PLXNB2, POLB, PPIA, PPIAL4G, PPIF, PPP6R3, PRDX1, PRKAR1A,
PSMC2, PSMD1, PSMD7, PTPRF, PXDC1, RAB11FIP4, RAB1A, RAB5IF, RASSF4, RBP4, RBX1, RCAN3, REXO2, RHOB, RHPN2, RN7SL1, RNF114, RNU5E-1, RPL13AP5, RPL18, RPL30, RPS13, RPS15A, RPS20, RPS27A,
RSPRY1, SAA4, SAT1, SAT2, SC5D, SCARNA17, SCNN1A, SDC4, SEC24B, SEC31A, SELENOT, SEM1, SEMA7A, SERGEF, SERINC2, SERPINB1, SERPINB9, SERPIND1, SERPINE1, SERPINF2, SF3A3, SF3B3, SGK1, SGK2, SH3KBP1,
SLC13A5, SLC16A6, SLC1A2, SLC20A2, SLC23A2, SLC25A15, SLC25A51, SLC30A1, SLC30A10, SLC31A1, SLC35D2, SLC38A3, SLC51B, SLC71A1, SLC7A5, SMARCB1, SMG1P2, SMG1P5, SNORA73A, SNORD116-14, SNORD116-15, SNORD13, SNORD13P3, SNORD1C, SNORD28,
SNORD33, SNORD45A, SNORD57, SNORD76, SPRED2, SQLE, SRXN1, SSC4D, STAM, STARD4, STOM, TARS1, TF, TFRC, TIMM22, TIMP2, TIMP3, TMEM184B, TMEM59, TNFRSF1A, TNS4, TOP2A, TP53INP2, TPRA1, TRIM33,
TSKU, TSPAN14, TTC39C, UAP1, UBB, UBC, UBD, UBE2K, UGDH, UGT2B4, UMPS, VASN, VDAC3, YME1L1, YWHAB, ZBTB38, ZFAND2A, ZIM2, ZMIZ1, ZNF165

Down-regulated or lower (280):
PAICS, SLC25A5, ECH1, NFYA, RPS6KA3, TGFBR2, H2BC20P, WDR59, SNRPB2, THBS1, HSPA5, SEC23A, PALMD, SMARCA1, CNP, TOX3, LRRC59, EPS8, SPTBN1, PYGL, CYB5B, SLC7A1, EZR, APEX1, TGFBR3,
G3BP1, SURF4, FGFR4, ID3, AGPS, OSBPL10, RN7SK, FAM169A, SLX1A, GLYCTK, POTEE, TECR, ALDH18A1, SLC38A2, TRMT112, PPP1CA, SSR1, SP5, VSNL1, PFN1P2, PAH, UGT2B7, LASP1, TST, NEDD8,
RPL3, PARK7, CCN2, NUCLEOLIN, TOB1, FUCA2, ODC1, HMGN3, NDUFC2, DCTD, GMPPA, RRBP1, ALDH7A1, CLIC1, ERGIC3, DSP, FAM86C1P, TRIR, SELENOP, VTN, MGST2, BANF1, NKD1, MT1G, CDK6,
CDH2, HSPB1, JAG1, IGDCC3, MAGED1, COPS6, PPP1CC, CALR, MYC, POLDIP2, FABP1, ANXA5, GPC3, KPNB1, CDK4, ACAA1, TTR, SLC7A11, DBI, PLLP, SPATS2L, HSD17B2, ARHGAP18, ENO1, DHRS2,
SARAF, AAMP, AKR1B10, UBL5, CORO1C, ELOVL2, IL17RB, FOXD4L4, TXNIP, ATP5PO, SLC2A14, PPIB, PEG10, SQSTM1, SLC1A4, RPS14, H4C3, TMED2, HNRNPA1P6, SLC6A14, TRAPPC1, PLCG2, HSP90B1, IVNS1ABP, TOMM34,
CSNK2B, PRDX6, GLUD1, PDIA4, LIMK2, TLCD3A, DUSP6, KRT18, PYCR1, IDH1, RPS18, ROBO1, MAT2A, SLC16A13, F2RL1, APOM, NT5DC2, SPP1, PCYT2, RPL13A, PLCG1, ATP2B1, GALM, CCT2, POLR3K,
TM4SF1, EIF3CL, DCBLD1, KRT19, POLR1C, ADGRG6, ARL2, PGD, SOD1, SLC39A14, NUDT4, P4HB, GRN, ARL6IP1, GARS1, RHOU, HSD17B11, CEMIP2, B4GALT5, KRT8, SNRPB, STT3A, BSG, ABCD3, FST,
SLC25A10, ARHGAP12, AHCY, TUBG1, ACTR2, CEMIP, RPS6, TJP2, FOXO3B, MT1X, ECHS1, RPL18A, ECHDC1, UBE2Z, SSR2, FDFT1, PSMB5, FBL, HNRNPA1P10, TMEM14B, ANPEP, FABP5P3, DKC1, GLUL, S100A10,
MIR622, EPCAM, FOLH1, PTP4A2, SUB1, SERPINA1, LAMB1, ABAT, A2M, RPL19, FXN, RPL35A, SPHK1, UGT2B10, SERPINA6, SUPT4H1, ELL2, SLC2A2, PTDSS1, SPTLC3, PHB1, APLP2, RACK1, TUBA1B, CERS6,
SLC2A1, IGFBP1, PCBD1, TMC7, GNPAT, ADH6, LAP3, EML4, ENC1, NHERF1, CD164, PDIA6, ANKRD1, XPO6, CXADR, MARCKS, PABPC4, FAM171A1, NARS1, TRIM24, TMSB10, PUM1, SCGN, KIF5B, SET,
MT2A, CTNNB1, PWARSN, CHDH, RPL26, TMEM45B, ALB, ENPP1, EIF6, CDR2, UGT2B11, SLC2A3, SH3BGRL2, NPEPPS, ARF3, CLU, ITGA2, ENTPD6, MERTK, SNX17, AGMAT, AKIRIN1, GAPDH, MYO1B, DCTPP1,
ALDH1B1, PDPK1, TUBB4B, MORF4L2, HSPA1B
